BRD-K69406317_-666_MCF7_6.0_h_10.0_um
Homo sapiens, Harmonizome dataset LINCS L1000 CMAP Signatures of Differentially Expressed Genes for Small Molecules

Set type: small molecule perturbation
Association: gene-small molecule associations by differential expression of gene following small molecule perturbation
Measurement: gene expression by L1000 assay

Increased expression (20):
PCK2, DDIT4, ACVR1, VCAN, MT1E, MSMO1, GULP1, SERPINE2, MT1H, CCNG2, ITFG1, ASS1, MT1G, SFRP4, TXNIP, DEPTOR, TSC22D3, SCGB1D2, MT1F, NTS

Decreased expression (7):
1060P11.3 AK1 ANXA3 DLC1 HSPB8 IGKC RPIA
